Organism: Homo sapiens
Source: Harmonizome dataset Tahoe Therapeutics Tahoe 100M Perturbation Atlas
Set type: drug perturbation
Association: gene-drug perturbation associations by differential expression of gene following drug perturbation
Measurement: gene expression by RNA-seq

Increased expression (100):
- MT2A (metallothionein 2A)
- ZBTB38 (zinc finger and BTB domain containing 38)
- BCAR3 (BCAR3 adaptor protein, NSP family member)
- HSPA5 (heat shock protein family A (Hsp70) member 5)
- AHNAK (AHNAK nucleoprotein)
- SLC4A7 (solute carrier family 4 member 7)
- VCL (vinculin)
- WWTR1 (WW domain containing transcription regulator 1)
- KRT18 (keratin 18)
- TOP1 (DNA topoisomerase I)
- SLC20A1 (solute carrier family 20 member 1)
- TFPI (tissue factor pathway inhibitor)
- LPP (LIM domain containing preferred translocation partner in lipoma)
- DST (dystonin)
- RUNX1 (RUNX family transcription factor 1)
- INTS6 (integrator complex subunit 6)
- SQSTM1 (sequestosome 1)
- FTH1 (ferritin heavy chain 1)
- UACA (uveal autoantigen with coiled-coil domains and ankyrin repeats)
- AKAP9 (A-kinase anchoring protein 9)
- UBR5 (ubiquitin protein ligase E3 component n-recognin 5)
- THSD4 (thrombospondin type 1 domain containing 4)
- SERPINB9 (serpin family B member 9)
- FMNL2 (formin like 2)
- ENO2 (enolase 2)
- PRELID2 (PRELI domain containing 2)
- IGF2BP3 (insulin like growth factor 2 mRNA binding protein 3)
- VEGFC (vascular endothelial growth factor C)
- CENPF (centromere protein F)
- FNIP1 (folliculin interacting protein 1)
- ZSWIM6 (zinc finger SWIM-type containing 6)
- ANKRD12 (ankyrin repeat domain 12)
- NEK10 (NIMA related kinase 10)
- MAP4K4 (mitogen-activated protein kinase kinase kinase kinase 4)
- RPS4X (ribosomal protein S4 X-linked)
- MB21D2 (Mab-21 domain containing 2)
- MT1X (metallothionein 1X)
- CDK6 (cyclin dependent kinase 6)
- FN1 (fibronectin 1)
- AKAP12 (A-kinase anchoring protein 12)
- MACF1 (microtubule actin crosslinking factor 1)
- SON (SON DNA and RNA binding protein)
- BCAS3 (BCAS3 microtubule associated cell migration factor)
- RTTN (rotatin)
- HIVEP3 (HIVEP zinc finger 3)
- SDCCAG8 (SHH signaling and ciliogenesis regulator SDCCAG8)
- LUC7L3 (LUC7 like 3 pre-mRNA splicing factor)
- PDE4D (phosphodiesterase 4D)
- GAPDH (glyceraldehyde-3-phosphate dehydrogenase)
- RCOR1 (REST corepressor 1)
- ASPH (aspartate beta-hydroxylase)
- EMP1 (epithelial membrane protein 1)
- DCBLD2 (discoidin, CUB and LCCL domain containing 2)
- CUL4B (cullin 4B)
- CAPRIN2 (caprin family member 2)
- AKAP13 (A-kinase anchoring protein 13)
- SPTBN1 (spectrin beta, non-erythrocytic 1)
- MON2 (MON2 regulator of endosome-to-Golgi trafficking)
- PLK2 (polo like kinase 2)
- TXNRD1 (thioredoxin reductase 1)
- TMSB10 (thymosin beta 10)
- STK17A (serine/threonine kinase 17a)
- ANKRD50 (ankyrin repeat domain 50)
- PMEPA1 (prostate transmembrane protein, androgen induced 1)
- UTRN (utrophin)
- ADGRG6 (adhesion G protein-coupled receptor G6)
- RPL11 (ribosomal protein L11)
- GCLM (glutamate-cysteine ligase modifier subunit)
- MIB1 (MIB E3 ubiquitin protein ligase 1)
- HSP90AB1 (heat shock protein 90 alpha family class B member 1)
- COL6A3 (collagen type VI alpha 3 chain)
- NCAPD2 (non-SMC condensin I complex subunit D2)
- ASAP1 (ArfGAP with SH3 domain, ankyrin repeat and PH domain 1)
- MAML2 (mastermind like transcriptional coactivator 2)
- BPTF (bromodomain PHD finger transcription factor)
- TRERF1 (transcriptional regulating factor 1)
- NCEH1 (neutral cholesterol ester hydrolase 1)
- LMO7 (LIM domain 7)
- TBL1XR1 (TBL1X/Y related 1)
- SLCO1B3-SLCO1B7 (SLCO1B3-SLCO1B7 readthrough)
- CALM2 (calmodulin 2)
- MYH9 (myosin heavy chain 9)
- CCDC88A (coiled-coil and HOOK domain protein 88A)
- EXT1 (exostosin glycosyltransferase 1)
- PITPNC1 (phosphatidylinositol transfer protein cytoplasmic 1)
- ATG10 (autophagy related 10)
- TM4SF1 (transmembrane 4 L six family member 1)
- TSC22D2 (TSC22 domain family member 2)
- ELF2 (E74 like ETS transcription factor 2)
- REST (RE1 silencing transcription factor)
- ARHGAP5 (Rho GTPase activating protein 5)
- BMERB1 (bMERB domain containing 1)
- PDHX (pyruvate dehydrogenase complex component X)
- ATXN7L1 (ataxin 7 like 1)
- ATM (ATM serine/threonine kinase)
- UBR3 (ubiquitin protein ligase E3 component n-recognin 3)
- APLP2 (amyloid beta precursor like protein 2)
- TPRG1 (tumor protein p63 regulated 1)
- ARHGAP29 (Rho GTPase activating protein 29)
- ITGB4 (integrin subunit beta 4)

Decreased expression (100):
VIM, ERRFI1, TP63, SERPINE1, PTMA, RPL35A, GPRC5A, NFAT5, EIF2AK2, RPS6, SDK1, CADM2, IMMP2L, TMSB4X, ZMYND8, HSPA9, RABGEF1, P4HB, RPL36A, WSB1, TNS3, EZR, ENO1, KPNB1, RASSF8,
MINDY2, CD44, ESYT2, RPLP1, RPS8, RPL31, SEMA3C, HLA-E, EEF1A1, PRKRIP1, GBE1, NPEPPS, IFIH1, APP, YEATS2, TPM4, NAMPT, TANC2, NIBAN2, ANKRD11, SCD, ANGPTL4, PYGL, KDM2A, PTP4A2,
PIAS2, RPL37, NDRG1, LRRFIP1, TXNIP, RPL39, RPS28, PRRC2B, HSPD1, WNK1, MATR3, DLG1, PFKFB4, PCBP2, ITGB1, FBXO11, RPS19, MT1E, ZDHHC14, RPL7A, HMGA1, ADARB1, NUFIP2, P4HA1, ASH1L,
HOOK2, CLIP2, TRIM56, RPS16, PTK2, EGR1, CAVIN1, WARS1, SLC25A37, IFI6, FBXO17, BAZ1B, ARL4C, RPL5, MARK3, RPS27, EPHA4, SOD2, SLC38A1, HNRNPU, RNF213, AGTPBP1, LOXL2, CUX1, KHDRBS1

Gene list: Sodium Salicylate_MIA PaCa-2
Sodium Salicylate perturbation in MIA PaCa-2 cell line (Tahoe Therapeutics)
